Nurd-Interacting Zfp296 Nurd Localization GSE117288 1
Mus musculus, Enrichr library RNAseq Automatic GEO Signatures Mouse

Study: GSE117288
Set type: genes differentially expressed between conditions of a GEO RNA-seq study

Up-regulated or higher (250):
Ppp2r2c, Psmd13, Znhit3, Sptbn2, Mfsd1, B3gnt3, Anxa6, Nqo1, Fam111a, Galk1, Crxos, Tns1, Upp1, Ddx3y, Ap2s1, Mfn2, Acadl, Atg16l2, S100a6, Oplah, Cdk1, Gm5884, Srxn1, Lrr1, Pof1b,
GM21958, Uqcr10, Gm10123, Pelo, Myh9, Chka, Fabp5, Gm6311, Tmem70, Slc37a2, Ncoa3, Pramel7, Gmppb, Isyna1, Fbp2, Map1a, Gabarapl2, Lrp2, Fgfr2, Prps1, Ddx18, Gja1, Tuba1c, Smc5, Echs1,
Gm12790, Tagln2, Psap, Sh3tc1, Gsn, Churc1, H4c18, Syne2, Aspa, Galnt2, Nckap1l, Rnf213, Lcp1, Usp24, Sphkap, Inpp5d, Dysf, Pnliprp2, Sfn, Eif2s3y, Piezo1, Eloc, Ezh2, Slx1b, Capn2,
Slc16a6, Plxnb2, Cpe, Ank2, Apbb2, Ftl1-ps1, Crip1, Atg13, Zpr1, Tubb4b, Smoc1, Gusb, Lpgat1, Usp48, Dis3l, Actg1, Asap2, Lgals1, Plec, Mgat2, Zbtb7b, Hspb1, Gkap1, Fabp3, Zfp296,
Akt3, Trpm6, Klhl13, Camk1, Tprn, Atp6v1e1, Dppa1, Gm3375, Gm2897, Psmb5, Nrip1, Nhsl3, Slc38a4, Gm11942, Cdh20, Pprc1, Letmd1, Rhob, Dkkl1, Ap2a2, Patj, Ttc7b, Sema4b, Skida1, B4galt5,
Ap3b2, Dusp9, Brpf3, Gpx1, Ankrd33b, Npr3, AW822252, Crybg2, Cbx4, Ywhaq, Tmsb4x, Ftl1, Elp5, Ak4, Gm15387, Rhoa, Htra1, Aard, Dcbld2, Osbpl9, Nav1, Vdac3, Sohlh2, Rbm47, Gm4724,
Gm45105, Mmrn2, Cryz, Niban1, Aqp8, Btbd1, Prmt1, Gsto1, Mpdz, Actb, Myl6, Bhmt, Tinagl1, Trim43a, Rhox6, Lrp1, Prkcz, Hebp1, Ulk1, Peg10, Bend4, Hip1, Ttyh2, Gm37164, Rps15a-ps8,
Cotl1, Arih2, Txndc11, Anxa1, Calcoco2, Anxa8, Otud1, Padi2, Gata2, Nck2, Tfap2c, Parp4, Zbtb10, Prex2, Btrc, Palm3, H3c3, Zfyve16, Aprt, Hdgfl3, Spns1, Ptar1, Ago2, Timeless, Chchd1,
Tgm2, Flnc, Hat1, Rundc3a, Krt8, Gm7729, Slc6a8, Zfp973, Smyd1, Anln, Fstl3, H2bc8, Eif3l, Sra1, Flnb, Iqsec1, Nt5dc3, Lama5, Zdhhc2, Gpat3, Tbx15, H2bc4, Qng1, H2bc18, Sms-ps,
Me1, Uty, Ubr3, Urgcp, Dsp, Phkg1, Slc24a5, Cul7, Sqstm1, Ctsd, H4c8, Klhdc2, Gpx4, Cd300ld, Serinc1, Wdtc1, Tmem19, Reg2, Dsc2, Tmem131, Pramel6, Bach1, Arpc1b, Jund, Tmem14c

Down-regulated or lower (250):
2210409E12Rik, 2300002M23Rik, 4930447C04Rik, A2m, Abcb1b, Acap1, Acsl1, Acsl3, Acss1, Adck1, Adgra3, Ado, Akap11, Akap19, Aldh18a1, Anp32b, Apela, Apoe, Arhgap30, Armcx1, Armcx4, Asns, Atp1b1, Bcat1, Bnip3,
Ca13, Cadm1, Carnmt1, Cars1, Ccl25, Cd24a, Cdca7l, Cdk6, Cebpz, Chchd10, Chd3, Chml, Chrnb3, Ckap4, Clgn, Cmah, Cnpy1, Col11a1, Col9a2, Cth, Dazl, Dcp2, Ddr2, Dlx6, Dmd,
Dmtn, Dmxl2, Dnah8, Dnmt3l, Dpp4, Dse, Ece1, Eef2k, Eif2s2, Ell2, Epha2, Ero1a, Evc2, Fblim1, Fbxl14, Fkbp6, Flvcr1, Fmnl2, Fzd5, Gfpt2, Gjc1, Gm10052, Gm10780, GM10800, Gm12895,
Gm12896, GM13225, Gm14411, Gm15542, GM21750, Gm28437, Gm42669, Gm5537, Gm7336, Gm8206, Gm9403, Gm9892, Gpt2, Gsta4, Gtsf1l, Hdac2, Hk2, Hmga1, Hnrnpa0, Hormad1, Icam1, Id4, Igf2bp3, Igfbp2, Igfbp4,
Ints6l, Itpr1, Jag1, Kbtbd11, Kif7, Klhl24, L1td1, Lamb1, Lars2, Ldhb, Lefty2, Lgr4, Liph, Lrch2, Ly75, Maco1, Map1b, Map7d2, Mif, Mitf, Mllt3, Mme, Mobp, Mov10l1, Mrpl23,
mt-Atp6, mt-Atp8, mt-Co2, mt-Cytb, mt-Nd1, mt-Nd2, mt-Nd4, mt-Nd5, mt-Nd6, Mtdh, Mthfd2, Mybl2, Mycl, Myh13, Myh7b, Nars1, Nceh1, Net1, Ngfr, Nmnat2, Nrep, Obi1, Oga, Oxct1, P4ha1,
Pdk1, Pdzrn3, Peg3, Pfkl, Pfkp, Pgam1, Phf10, Phgdh, Phlpp2, Pim1, Pkm, Plagl1, Plce1, Plod2, Pnrc1, Poglut1, Ppp1r9a, Prdm1, Psip1, Lars1, Ptprj, Ralgapa1, Rcn3, Rcor2, Rex2,
Rilpl2, Rimklb, Rnf17, Robo1, RP23-402O17.1, Rpl14-ps1, Rpl28-ps1, Rpl36a-ps2, Rps10, Sap30, Sfrp1, Sgk3, Sh3bgr, Sh3pxd2a, Shfl, Shmt2, Sinhcaf, Slc16a3, Slc1a4, Slc38a2, Slc4a5, Slc7a3, Slc7a5, Smc6, Smtnl2,
Socs6, Sox2, Spn, Spred1, St8sia6, Stag3, Stk31, Stmn1, Stra8, Swap70, Syap1, Sycp3, Taf7l, Tcf4, Tdrd12, Tek, Tex15, Tfpi, Tfrc, Tiam1, Tmed2b, Tmed7, Tmem164, Tmem181a, Tmem47,
Tmx1, Tnfrsf19, Tnrc6b, Tomm70a, Tpi1, Tpt1-ps3, Trim24, Trim35, Trim71, Trpm1, Upf3b, Vldlr, Vmn1r-ps97, Wdr5, Wwtr1, Yes1, Zfp1007, Zfp146, Zfp600, Zfp961, Zfp978, Zfp980, Zfp988, Zfp992, Zmat3
